GSE161771 0 V 1 SECRETIN MOUSE
Mus musculus, Enrichr library RummaGEO DrugPerturbations 2025

Study: GSE161771
Set type: genes differentially expressed after treatment with a drug or compound
Resource: https://rummageo.com/

Up-regulated or higher (343):
Abi3, Abracl, Acp4, Adam2, Adck2, Adgre5, Ak7, Akap6, Akap8l, Ankrd1, Arid5a, Arl1, Arl3, Arl6ip4, Arpc5l, Aspm, Atl1, Atp1a1, Atp5f1a, Atp5mg, B3galnt2, Bag1, Basp1, Bcas2, Bean1,
Bnip2, Bnip3l, Brk1, Brox, Bst2, Btf3, Btg1, Bysl, C1d, C1galt1, Ca14, Cabp7, Calm1, Cand1, Cbr4, Ccdc170, Ccdc175, Ccdc61, Ccdc86, Cd244a, Cd2bp2, Cd300lf, Cd38, Cd9, Cdc123,
Cdc50a, Cdh20, Cfap157, Chmp2a, Cish, Cldn2, Col8a1, Cox4i1, Cox5b, Cox6c, Cs, Cse1l, Csrnp3, Scp2, Cxxc4, Cyfip2, Cyp19a1, Cyp26b1, Cysltr1, Ddost, Ddx39a, Degs2, Denr, Dhdh, Dhx9,
Dnajb11, Dnajb14, Dnajc19, Dnajc7, Doc2a, Dock11, Dpcd, Dvl2, Eapp, Eef1a1, Eef1b2, Eef1g, Eef2, Egln3, Eif2s1, Eif3a, Eif3j1, Eif4a1, Eif4enif1, Eif4g2, Eif4h, Erp29, Esrp2, Esx1, Etfa,
Exoc1, Exosc3, F10, Fabp5, Fam162a, Fam228a, Faxc, Fbrs, Ffar2, Fip1l1, Foxn3, Fus, Gask1a, Gdi2, Gfer, Gfm2, Gk5, Glrb, Cycs, Gon4l, Gpa33, Gpc3, Grtp1, Gsg1l, Gspt1,
Gtf2a1, Gtse1, Hapln1, Hexb, Hmgb1, Hnrnpa1, Hnrnpa3, Hnrnpd, Hnrnpul2, Hpgds, Hspa8, Htr7, Ier3, Ier5, Ift20, Igbp1, Il17re, Il4ra, Ildr2, Ilkap, Impdh2, Inip, Ipo5, Krr1, Lamtor5,
Larp4b, Lcp2, Lrp1, Lrp10, Lrrk1, Lrwd1, Luc7l, Lyar, Maf1, Mcfd2, Med7, Mettl23, Mettl6, Mfsd6, Mme, Mmp24, Mras, Mrpl12, Mrpl20, Mrpl30, Mrps14, Mrps16, Mrps21, Mrps9, Mtch2,
Mtx2, Mxd3, Mydgf, Naa35, Naca, Ndufb4, Ndufb9, Nek10, Nid2, Nkiras1, Nkx6-2, Nom1, Nsa2, Nsg1, Nucleolin, Nudt2, Otulinl, Oxsm, P4ha1, Pacsin2, Parva, Pcsk5, Pdcd7, Pdf, Pdzd7,
Pfdn5, Phf10, Pin4, Pld5, Plekhh1, Plin3, Pnp, Polr2c, Polr2f, Pomp, Pop5, Pp2d1, Ppp1r15b, Prex2, Prpf19, Prpf38a, Prss53, Psmb1, Ptcd1, Ptgdr2, Ptpn7, Rab15, Rac1, Rad9a, Rbm3,
Rdh5, Rgs10, Ric8a, Rmdn1, Rmi2, RNASET2, Rnf149, Rnmt, Romo1, Rpa1, Rpl11, Rpl12, Rpl13, Rpl14, Rpl17, Rpl21, Rpl22, Rpl23, Rpl23a, Rpl26, Rpl27a, Rpl3, Rpl30, Rpl31, Rpl32,
Rpl36, Rpl36a, Rpl37a, Rpl38, Rpl4, Rpl6, Rpl7, Rpl9, Rplp0, Rpn1, Rps10, Rps15a, Rps16, Rps17, Rps19, Rps20, Rps23, Rps24, Rps25, Rps27a, Rps27l, Rps3, Rps3a1, Rps5, Rps6kb2,
Rps7, Rpsa, Rsrp1, Rtraf, Ruvbl1, Scamp5, Sdhc, Sec61g, Serbp1, Serinc3, Serinc4, Serpina9, Sf3a3, Sf3b6, Sfpq, Slc25a19, Slc25a4, Slc35a2, Slc45a4, Smarce1, Smc3, Snrnp70, Snrpb2, Snrpd1, Snrpd3,
Snrpf, Snrpg, Snu13, Snx22, Spdya, Sphk1, Sqstm1, Srsf1, Styx, Syngr1, Taf1, Taf10, Tapbpl, Tfam, Tff1, Tigd3, Timm17a, Tkt, Tlcd5, Tm9sf3, Tmem106a, Tmem184a, Tra2b, Trank1, Tsn,
Tspan4, Tuba1a, Twsg1, Ube2s, Ubqln1, Ubtf, Ubxn11, Ulk4, Unc13a, Upp1, Uqcr11, Uqcrfs1, Vcp, Wdr38, Wdr86, Xbp1, Zbtb24, Zc3h8

Down-regulated or lower (437):
Rpl7a, Slc9b2, Pex11b, Prdx5, Epn1, Wasf2, Atg7, Rsu1, Higd2a, Atxn2l, Fgl2, Dhrs1, Yif1b, Samhd1, Fmnl1, Tmem243, Rab1b, Lcor, Secisbp2l, Slc66a3, Borcs6, Rab11b, Ccnd3, Tnfaip2, Klhdc3,
Rere, Anxa11, Anxa2, Sik1, Slc7a10, Actn1, Tmem50a, Bicra, Mmp8, Ccdc88c, Fkbp1a, Slc61a1, Prkcb, Alg6, Sh3kbp1, Rab31, Cd33, Ccdc152, Evi2b, Add1, Ppp3ca, Mgst2, Arf6, Rilpl2, Chi3l1,
Psmb3, Gpr132, Clip2, Slpi, Taldo1, Cdk2ap2, Gltp, Pde2a, Marcksl1, Tmem165, Cdc5l, Pcna, Spi1, Mmp9, Lypla2, Lasp1, U2af2, Eif4ebp2, Ilk, Rpl10, Tcf25, Tecr, Cdca4, Lcp1, Snrnp40,
Pycr2, Apobec1, Tmem203, Dusp1, St3gal5, Gpsm3, Cxxc1, Palm, Cdkn1b, FTL, Snx18, Bcap31, Ly6d, Pmf1, Yeats4, Myadm, Dync1i2, Csnk2b, Ogt, Rflnb, Pqbp1, Pim1, Maea, Znrf1, Dennd5a,
Atp6v1b2, Rps6ka1, Coro1a, Hps3, Crlf2, Padi4, Anxa1, Gabarap, Arf3, Mtus1, Psmc4, Sirt7, Fxyd5, Gbgt1, Ttyh3, Sh3bgrl3, Fcer1g, Tcp11l2, Tnfrsf1b, Cmtm6, Gsk3a, Ufd1, Atp7b, Rab5if, Arf1,
Ptma, Mtmr6, Alox5, Tpm3, Pkm, Acyp1, Rae1, Cdipt, Ly6e, Snx3, Cd37, Pnrc1, Add3, Ssh3, Ube2h, Api5, Sipa1, Mycbp2, Abtb1, Lrrc4c, Bid, Fyb1, Zfp740, Cpt1a, Ppp1r18,
Cant1, Necap1, Lrrc41, Tmem38a, Acox2, Ost4, Msl1, Herc3, Lst1, Pcbp1, Vamp5, Sla, Arl6ip1, Fam117b, Cd300lb, Casp3, Chd4, Syn1, Isg20, Arhgef1, Bltp1, Sec61b, Ppp1r15a, Rassf3, Rps13,
Lsm3, Kat6a, Trim28, Cd52, Rab4b, Gtpbp1, Actb, Ralgps1, Stk4, Flna, Rab5b, Zdhhc3, Nfkb1, Ypel3, Sgk1, Unc45a, Kansl1, Eeig1, Man2b1, Sntb1, Psme4, Atf6b, Exoc2, Foxp2, Myd88,
Ppp2r2d, Niban1, P3h3, Rnf141, Igflr1, Nfkbid, Arpc2, Rasgrp4, Gnai2, Kdelr1, S100a6, Helz2, Glipr1, Amfr, Lmo4, HLA-DOA, Macf1, Phf1, Jund, Esyt1, Sh3gl1, Banf1, Apbb1ip, Sh2d3c, Pfn1,
Arb2a, Bacc1, Hmgcl, Tdrd7, Ly86, Usp40, Aqp9, Plk4, Gpr18, Gtpbp2, Ppme1, Slc40a1, Fosb, Gng5, Ywhae, Lrrc61, Cd164, Fbxo7, Cdc42se1, Pef1, Dock2, Tulp3, Hck, Khsrp, Iqgap1,
Tomm34, Ube2g1, Daxx, Hcls1, Slc27a4, Yy2, Cmtm7, Fuz, Ulk1, Syvn1, Chst12, Nek9, Inpp5d, Cd81, Cd4, Spen, Cox6a1, Men1, Lsp1, Abhd16a, Galnt11, Sdf4, Nr4a1, Gnas, Ucp2,
Fpr2, Cbx3, Nbeal2, Irf2, Scnn1a, Parvg, Emp3, 6430548M08Rik, Dhrs9, Zswim4, Timp2, Cd19, Unc93b1, Stk24, Amer2, Herc4, Grb2, Arhgdib, 2510039O18Rik, Hadha, Tpst2, Rnf130, Golga7, Nagpa, Polr2a,
Prelid3a, Glul, Pex5, Tmem179b, Camsap1, Usp21, Tnnc1, Smap2, Ywhab, Kdm2a, Samd9l, Plp2, Sell, Hmgn2, Dhrs7, Mindy1, Atp6v1d, Smchd1, Arf5, Pglyrp1, Slc39a7, Chchd2, Rcsd1, Gramd1b, Cntd1,
Utp14a, S100a8, Bop1, Rasgrp2, Dusp2, Dipk2a, Map3k3, Rab11fip1, Fli1, Actr3, Usp8, Adrb2, Rps27a, Ubald2, Rfc2, Nrk, Ncf1, Atp11b, Tuba1b, Oaz1, Rabac1, Cers2, Gng2, Mapk3, Tapbp,
G6pdx, Ebi3, Ascl2, Rasa1, Slc50a1, Clk1, Clec7a, Cbl, Capn1, Slc12a6, Srrm1, Cyb5a, Dedd2, Eif4b, Pak1ip1, Myo1f, Unc5cl, Polm, Ube2i, Sema4d, Rnasek, Arhgap39, Akt1, Pip4k2c, Dcbld2,
Spag7, Vhl, Gm14569, Lcn2, Alox5ap, Sp1, Babam2, Aurkaip1, Itgal, Tpm4, Stag2, Vps26c, Plcg2, Snx13, Slc2a3, Nudt12, Spns1, Txndc9, Nlrx1, Nalf1, Pgd, Ptger1, Anxa6, Celf2, Pkib,
Ggt5, Tagln2, Xpo6, Aldoa, Klf13, Papss1, Eid1, Cdc42, Cox8a, Smarca2, Vps26b, Klc4, Trappc3, Setd2, Hes1, Jakmip1, Psenen, Tmcc1, Pbx2, Gga3, S100a11, Zfp703, B2m, Rnf167, Slc25a5,
C5ar2, Abraxas2, Rabgap1, Tmem59, Tmem147, Copb1, Rmnd5b, Gripap1, Card19, B4galnt1, Msn, Mrpl33
